thiamine
Homo sapiens, Harmonizome dataset LINCS L1000 CMAP Chemical Perturbation Consensus Signatures

Set type: small molecule perturbation
Association: gene-small molecule associations by differential expression of gene following small molecule perturbation
Measurement: gene expression by L1000 assay

Increased expression (6):
- TICAM1 (TIR domain containing adaptor molecule 1)
- CDC42 (cell division cycle 42)
- LDAH (lipid droplet associated hydrolase)
- CNOT4 (CCR4-NOT transcription complex subunit 4)
- FMO2 (flavin containing dimethylaniline monoxygenase 2)
- CLSTN2 (calsyntenin 2)

Decreased expression (1):
- CDK5R1 (cyclin dependent kinase 5 regulatory subunit 1)
